LJP006 MDAMB231 3H-mitoxantrone-1.11
Homo sapiens, Enrichr library LINCS L1000 Chem Pert

Set type: genes differentially expressed after treatment with a drug or compound
Resource: https://clue.io/

Up-regulated or higher (43):
ALOX5AP APLP2 AQP3 BAMBI BCAM C2CD2 C3 CD1E CD200 CDH6 CEMIP CHN2 CLEC5A CXCL5 CYB5A EGR1 EMX2 GADD45B HLA-DQB1 ID3 IFI44 IFI44L IFITM1 INHBA KRT18
KRT19 KRT23 KRT7 LDOC1 LOC100505650 MX1 NOTCH3 PECAM1 PRKCH PTGS2 PXDN RPS4Y1 S100A8 S100A9 SEL1L3 SELENOP SNAP25 TIMM22

Down-regulated or lower (73):
KLF5, TNC, ABCA8, SOCS1, SOX9, FOLR1, MACF1, ALDH1A3, NAV2, UGCG, ADRB2, PTPRZ1, CDK5R1, IER3, LUM, MT1X, AHNAK2, SMAD3, PIK3R1, DUSP4, NFIL3, ERBIN, CCNF, GATA3, DDIT4,
FOSL1, TUBB2A, ENC1, ARPP19, MRTFB, FEZ1, ITGA6, WEE1, TNS3, PLA2G2A, MCL1, NOTCH2, PHLDA1, HSPA6, BHLHE40, SNAI2, F3, PLP1, OLFM4, SPTBN1, DNAJB1, DST, CDCA4, SPRY2, AK4,
DUSP6, FZD7, SPP1, TIPARP, FAS, MYBL1, EIF5, PTGER4, PLPP3, ITPR1, ZFP36L1, HPGD, MAFB, GPM6B, EFNB2, AHNAK, PLEKHF2, MYC, IL32, MT2A, CHN1, BIN1, ARL4C
